Gene set: Fingolimod (hydrochloride)_A-427
Species: Homo sapiens
Database: Harmonizome dataset Tahoe Therapeutics Tahoe 100M Perturbation Atlas
Description: Fingolimod (hydrochloride) perturbation in A-427 cell line (Tahoe Therapeutics)
Set type: drug perturbation
Association: gene-drug perturbation associations by differential expression of gene following drug perturbation
Measurement: gene expression by RNA-seq

Increased expression (100):
SLC2A3, RPS2, NPM1, ERRFI1, XPO1, PCBP2, HSP90AB1, PUM2, ZNF292, EIF4G1, CCNL1, KIF5B, CPOX, MGAT4C, CLTC, PDK4, KDM3A, EIF4A2, EGLN1, WNK1, THOC1, FXR1, CHD1, BIRC2, NEK7,
MDM2, PPP2R2A, ITGB1, MATR3, TAF1D, TXNRD1, BIRC6, SETD5, P4HA1, HNRNPU, NCOR1, KLHL24, MARCHF6, KMT2E, MED13L, UBA6, POLR2A, IL6ST, EEF2, PNN, EPHA6, RPL3, LUC7L3, TPM3, MLLT10,
TBK1, GARS1, RBM27, SRRM1, PRKCI, NCKAP1, U2SURP, PABPC1, SPAG9, PLK2, DHX36, CXADR, TFG, DYRK1A, ADAM9, OGA, NUP58, CEP192, PSME4, KMT2C, NUCKS1, ADAM17, AKAP9, PCM1, KDM6A,
PHC3, YEATS2, EEF1A1, BRWD3, DST, ARRDC3, YBX3, CRIM1, USP34, USP9X, TPR, PIK3CA, NAMPT, BRWD1, BAZ2A, SON, OXR1, ARHGAP12, CNBP, ANXA1, PJA2, PAPOLA, PICALM, YBX1, ETNK1

Decreased expression (100):
VIM, GAPDH, NLGN1, SEMA3A, TMSB10, SCD, HMGA2, PTMA, TPT1, PDE4D, RPL35A, ACTG1, HSP90AA1, EHBP1, EGR1, MYL12B, CUBN, PCDH7, PITPNC1, RPS27A, IFIH1, INTS6, TM4SF1, NHSL1, RPS8,
MYL12A, RPLP1, ASPH, TUBA1B, RPL23, ZNF804A, HSP90B1, RPL37A, RPS13, RPS24, ANKRD12, RASAL2, RIMS2, RPS23, SLC38A2, RPS29, S100A10, RPLP2, RAB7A, HSPA5, PRDX1, KPNB1, CMIP, RPL34, RPL31,
RPL9, VDAC1, AREG, YWHAB, CUX1, ALDH1A1, LRRC23, YAP1, GNB1, ADIPOR2, MTAP, AHNAK, RPS3, AGAP1, SERPINB2, LOC102724023, LRRTM4, RPL37, CCND1, CAVIN1, NAP1L1, SMURF2, CALR, MACF1, FTL,
RPS6, MSRB3, TPI1, ANKS1B, SRGAP1, TBCA, BRI3BP, BPTF, ENO1, RPS11, R3HDM2, RPL38, DNAH14, TUBA1C, GCG, NABP1, HSPH1, IMMP2L, EDARADD, DOCK1, HMGB1, RPS14, TPM4, SMC4, ASAP1
